Organism: Homo sapiens
Source: Harmonizome dataset LINCS L1000 CMAP Signatures of Differentially Expressed Genes for Small Molecules
Set type: small molecule perturbation
Association: gene-small molecule associations by differential expression of gene following small molecule perturbation
Measurement: gene expression by L1000 assay

Increased expression (88):
- 1060P11.3
- A2M (alpha-2-macroglobulin)
- ACKR3 (atypical chemokine receptor 3)
- ALB (albumin)
- APOB (apolipoprotein B)
- ARG1 (arginase 1)
- ARPP19 (cAMP regulated phosphoprotein 19)
- ATF3 (activating transcription factor 3)
- BCL2A1 (BCL2 related protein A1)
- BTG3 (BTG anti-proliferation factor 3)
- CALD1 (caldesmon 1)
- CAMP (cathelicidin antimicrobial peptide)
- CD99 (CD99 molecule (Xg blood group))
- CDKN1A (cyclin dependent kinase inhibitor 1A)
- CEACAM8 (CEA cell adhesion molecule 8)
- CKB (creatine kinase B)
- CLDN5 (claudin 5)
- CLIC5 (CLIC family member 5)
- CPE (carboxypeptidase E)
- CXADR (CXADR cell adhesion molecule)
- CYP4B1 (cytochrome P450 family 4 subfamily B member 1)
- DEFA4 (defensin alpha 4)
- DSP (desmoplakin)
- EGR1 (early growth response 1)
- EPHX1 (epoxide hydrolase 1)
- ETS2 (ETS proto-oncogene 2, transcription factor)
- FAM171A1 (family with sequence similarity 171 member A1)
- FASTKD5 (FASTK mitochondrial RNA regulator 5)
- FGG (fibrinogen gamma chain)
- FN1 (fibronectin 1)
- FOS (Fos proto-oncogene, AP-1 transcription factor subunit)
- GADD45B (growth arrest and DNA damage inducible beta)
- GPNMB (glycoprotein nmb)
- GPX3 (glutathione peroxidase 3)
- GSN (gelsolin)
- HLA-DQA1 (major histocompatibility complex, class II, DQ alpha 1)
- HLA-DQB1 (major histocompatibility complex, class II, DQ beta 1)
- HP (haptoglobin)
- HSD17B6 (hydroxysteroid 17-beta dehydrogenase 6)
- ID1 (inhibitor of DNA binding 1)
- ID2 (inhibitor of DNA binding 2)
- IDO1 (indoleamine 2,3-dioxygenase 1)
- IER3 (immediate early response 3)
- ITIH2 (inter-alpha-trypsin inhibitor heavy chain 2)
- ITM2A (integral membrane protein 2A)
- JAG1 (jagged canonical Notch ligand 1)
- JUP (junction plakoglobin)
- KLF10 (KLF transcription factor 10)
- KRT5 (keratin 5)
- KRT6A (keratin 6A)
- LAPTM4B (lysosomal protein transmembrane 4 beta)
- LCN2 (lipocalin 2)
- MAFB (MAF bZIP transcription factor B)
- MMP10 (matrix metallopeptidase 10)
- MN1 (MN1 proto-oncogene, transcriptional regulator)
- MPO (myeloperoxidase)
- MS4A12 (membrane spanning 4-domains A12)
- MT1M (metallothionein 1M)
- NFIL3 (nuclear factor, interleukin 3 regulated)
- NR4A2 (nuclear receptor subfamily 4 group A member 2)
- OLFM4 (olfactomedin 4)
- ORM1 (orosomucoid 1)
- PLEKHF2 (pleckstrin homology and FYVE domain containing 2)
- PRG2 (proteoglycan 2, pro eosinophil major basic protein)
- PRG3 (proteoglycan 3, pro eosinophil major basic protein 2)
- PRKAR2B (protein kinase cAMP-dependent type II regulatory subunit beta)
- PRTN3 (proteinase 3)
- RNF11 (ring finger protein 11)
- S100A8 (S100 calcium binding protein A8)
- SARAF (store-operated calcium entry associated regulatory factor)
- SDC2 (syndecan 2)
- SELENOP (selenoprotein P)
- SERPINB2 (serpin family B member 2)
- SFN (stratifin)
- SNAI2 (snail family transcriptional repressor 2)
- SOX4 (SRY-box transcription factor 4)
- SPON1 (spondin 1)
- STK26 (serine/threonine kinase 26)
- TACSTD2 (tumor associated calcium signal transducer 2)
- TIMP3 (TIMP metallopeptidase inhibitor 3)
- TMSB15A (thymosin beta 15A)
- TNNT1 (troponin T1, slow skeletal type)
- TPSAB1 (tryptase alpha/beta 1)
- TSPAN7 (tetraspanin 7)
- TTC3 (tetratricopeptide repeat domain 3)
- TUBA1A (tubulin alpha 1a)
- TXNIP (thioredoxin interacting protein)
- VAMP1 (vesicle associated membrane protein 1)

Decreased expression (86):
ABCC3, AMIGO2, ARFIP2, AURKA, BAZ1A, BRCA1, C2CD5, CANT1, CASP8AP2, CD44, CD58, CDC20, CDC25B, CDK12, CEMIP2, COA3, CRK, CRYBG1, CSTF3, CX3CR1, DKK1, FAM216A, FHL2, FUT8, GABRE,
GSAP, GTF2H1, HK1, IGFBP6, JADE2, JMJD6, KCNN4, KEAP1, KRT7, MAP3K5, MBNL2, MED13, MELK, MET, MGAT2, MGLL, MPHOSPH8, MRPL12, N4BP2L2, NAV2, NFX1, NIPBL, NMI, NOC3L, NR1H3,
NUP62, ORC5, PDHX, PDS5A, PFKP, PIP4K2B, POLE2, POSTN, PPFIBP2, PPP2R3C, PTPN12, RANGRF, RPL31, RXYLT1, SEL1L3, SETX, SLC20A1, SLC7A1, SNUPN, SUPT20H, SUV39H1, SUZ12, SYNRG, TASOR, TFF1,
TIMM9, TOX3, TRAPPC3, TSEN2, TSPAN8, UBE3C, UMPS, ZC3H4, ZMYM2, ZNF146, ZNF451

Gene list: BRD-K84203638_4-[(1-methyl-2-oxo-1,2-dihydroquinolin-4-yl)oxy]-N-(4-methylpyridin-2-yl)butanamide_HT29_6.0_h_10.0_um
